Silenced gene: PUS3
Species: Homo sapiens
Database: CM4AI KOLF21J CRISPRi Gene Perturbation Atlas, Harmonizome

Up-regulated genes (188):
MAB21L2, TAFA3, CYP2A6, ASCL1, RETREG1, TEX55, NT5DC1, FREY1, SI, SCN2B, PCDHA8, KIAA0232, PTCRA, PAX6, RBM3, PCDHB13, TNFRSF6B, SDSL, UGT2B4, CYP3A4, KNOP1, HAUS3, NAA11, SLC39A12, RNFT2,
SHC4, XCL1, ALG10B, PRXL2B, OCM, NT5DC3, DPYSL2, RPEL1, TCN1, ENO4, OR1D2, PIWIL3, SERPINA6, SLC22A13, ZNF66, MAPK14, CPED1, FCER1G, SLC25A42, NELL2, LEP, MMP12, GKAP1, DTNB, PTCD2,
GPR142, ROPN1L, FMO5, TRPV5, MAGOHB, CFAP45, AVPR1B, VCL, TEX29, ICAM4, PRRT1B, SLC6A20, MCHR2, SLX1B, GPR85, LMCD1, LOC107986837, LAMA3, RAB36, NPPB, YBX2, CFAP206, SLC6A17, AKR7A3, MEIKIN,
NR1H4, TMED1, ADD3, CHTOP, GREP1, GXYLT2, MSANTD1, OVOL1, KATNIP, MEIS2, ZSWIM8, MAEL, GPC6, KLHL1, TEX13B, HAX1, LRG1, FAM186A, MEIG1, IGSF22, ASCL5, MNX1, OLFML1, COP1, DDI2,
CXCL11, APOC4, GPRC5D, PXDC1, TBXA2R, PAX7, ABCA8, PATE1, EMID1, CDH22, FZD1, CATSPER3, PIGZ, C7orf57, LYPD5, IL12A, SBSPON, HMX3, EXOSC9, FCGR2A, NLRP9, PLAC8L1, KCTD20, SPICE1, C8orf48,
INO80C, RENBP, DMRTB1, SLC51B, IL40, YKT6, ADRA1B, PDCD5, FCMR, ZBED1, BCL6, SIAH3, TAF7L, TMPRSS5, SGCB, TNFRSF11B, PRSS21, KCNU1, CLEC4C, GPR75, ELOVL1, NRROS, PCSK2, SPEF2, RSAD2,
FGF8, LANCL3, SQOR, GP5, MOV10L1, CASR, RAX, GABRA4, ABCB1, SLC10A5, PRKCB, CD19, SEL1L2, GRM6, CERS3, SLC27A6, IRF5, HS3ST6, ZSCAN21, SP100, LPA, ROS1, AKR1D1, RTP4, TMEM132E,
RHCE, STON2, NFYA, WT1, ZDHHC11B, IDH3B, PXT1, NPAP1, C13orf46, CIMAP1A, COL3A1, SCN10A, DCUN1D4
